Organism: Homo sapiens
Source: Harmonizome dataset Carcinogenome Chemical Perturbation Carcinogenicity Signatures
Set type: small molecule perturbation
Association: gene-small molecule perturbation associations by differential expression of gene following small molecule perturbation
Measurement: gene expression by L1000 assay

Increased expression (1000):
P4HA2, CEMIP2, TXNL4B, NHLH1, TERF2IP, FAM53C, AP1G1, HSPA1A, HSPA6, GCC1, AOC2, BAG3, PHKG2, KDM5A, KCTD5, HMOX1, ABHD4, FCER1G, CHIC2, KLHL21, TPD52L2, KLHL25, CD101, RNF103, RBP4,
ID2, GADD45B, ZCCHC2, DUSP14, MON1B, CADM1, COL11A1, NUDT9, PPP1R15A, KDM6B, ERO1B, DCP2, RLF, GTF2B, GRIN2A, RPA4, ZNF682, PODNL1, HSPA1B, WNT6, ZNF232, ACTL8, HDAC5, ALOXE3, CNNM4,
WDR26, TIMP2, MYL9, ANO2, ULK1, TRIM62, TEX15, PAF1, STK10, RDH16, SEMA6B, CHRM2, NOSIP, ALKBH1, AIPL1, FRS2, PRAMEF10, DNAJB4, GPATCH2L, OSER1, NR2C2, GNRH1, SAMD4B, RBM22, PMAIP1,
CHRNA10, CCNL1, DCC, TXNRD1, ZNF550, ADAM11, KRT85, BRD2, ZNF586, ZNF225, TRIP11, GP6, PLA2G2F, ZBTB40, SQSTM1, CALCOCO1, SH2D2A, PTPN21, MACO1, FBXO42, INHBC, IST1, ALOX12B, CABP5, ASGR2,
ATP6V0D1, TET3, PYHIN1, ARID3A, GNAT2, ZNF235, CRYBA4, COMP, LOC124906748, TPH1, CDON, ZNF778, ADAM30, DUSP21, PAGE1, AQP8, GUCA2B, MIER2, NXPH4, PCDHB1, FGF23, SAYSD1, WASHC5, ARFGAP1, CSRNP2,
GAN, ABL2, CRX, TNFRSF11A, WNT3, FSHR, ATAD2B, LONRF3, RNASE12, ZNF34, DOK2, RASA4B, CIRSR, H1-5, SSX1, MIMS2, PPP2R5E, JCAD, DNAJA4, TUT7, NRDE2, CCR3, MAP1LC3B, CACNA2D1, GPR63,
PPIL6, RGSL1, UGT2A1, ELL, MTMR10, GPR75, CYSLTR1, PLEKHO2, ZKSCAN5, SIRT4, ZNF471, PHEX, ZNF154, KLHL18, COLEC10, PDE6A, RSPH6A, TAF5, IL24, FSCN2, ACR, GMEB1, MYO1F, ADAP2, PTPRT,
PCDHB8, TAS2R4, APOBR, TAS2R7, TNN, ZNF222, LOC100996750, TAS2R3, ZNF345, ARHGEF2, SH2D3C, ARR3, GPR176, ARHGEF26, SNAI1, BTNL2, CRYBB1, ZNG1A, FETUB, BTG4, CDC25A, KLRG1, PBOV1, FOXN1, ZFPM1,
JMJD6, DYNC1LI2, SLC28A3, EN1, CAPN11, CCDC121, TMPRSS5, PCDHGA1, TBR1, RGL4, GMEB2, ZNF701, PPP1R2C, EXOC6B, IFNA8, TRIM45, KDM7A, KRTAP2-3, CLEC4M, TEX13B, KRTAP1-3, IFNW1, ST8SIA2, GNAT1, HAO1,
MS4A2, TP53I11, RPGRIP1, H2BC3, CCDC87, TULP2, ZNF549, SLC36A1, IMPG1, NHLH2, ARID3B, OR10J1, AP4E1, OR2W1, KEAP1, ATG101, XIAP, GDAP2, NR6A1, GCG, PHTF1, FAM110B, TAS2R16, SPIN2A, CYP26A1,
PMFBP1, KCNAB3, SOX21, EBLN2, AQP6, ANKRD44, H2BC17, CYSLTR2, BRSK2, EMC10, HSPA1L, CRLF2, TEF, CACNA1C, NXF2B, POU2F1, IMPG2, SLC19A3, NAIP, PRKRIP1, OR12D3, ZNF10, BANP, ADCYAP1R1, ETV3,
HPSE, EGF, PPM1D, OR11A1, GPR21, USH2A, GPR50, SSTR1, HNRNPC, SLC7A2, FOXL1, FOXE3, ATP8B3, NEO1, DCAF13, GUCA2A, PPM1E, ATP6V1C1, MAGEC3, FOXD3, SLC9A2, ADGB, AFF3, ICAM5, SPMAP2,
H3C7, FRMPD1, P2RY4, MCHR1, ZFTA, KISS1, APBB1, LMAN2L, STX3, SERTAD2, BEST2, RRH, CNGA3, CCNT1, VASH1, PCDHGA9, NPHP1, MSX2, RFPL1, TCP11, SYNJ1, ZNF394, MOSPD1, OPN1MW3, VPS50,
OR1G1, SUCO, ZNF674, LRIT1, CCDC71, TRPV5, FGF22, SLC4A5, KLK15, ATOH1, TAS2R13, ASGR1, NEUROG2, ATF3, DNAI4, FSCN3, HINFP, ZNF764, ABCD1, ADCY10, AMELX, MED17, UGT2B10, DNAJB2, PIWIL2,
AANAT, DIAPH3, CA4, DBF4B, ST7L, UBFD1, SLC9A3, GPR12, HBP1, CDKL3, ANGPTL2, THRB, FBXW10B, CA7, DHX38, ZNF780A, ITIH1, EFNA2, SIGLEC6, APLP1, SSTR2, DNAAF8, HNF4G, NMBR, TNFRSF11B,
CCDC33, FAM13B, ABCD2, YTHDC1, GHSR, PDE12, TENT2, FBXL18, NPFF, LRIG2, CBFA2T2, DNAH17, PDE1B, OR1A2, KRT12, OR3A1, ZNF14, CETN1, CEP41, GPR3, NEUROG3, ACVR2A, KRT35, SSUH2, FEZF2,
GPLD1, LY6G6C, MAD2L1BP, ZNF440, KLF15, GPX5, IRGQ, ANGPTL3, CCDC82, PSORS1C1, CRYBA1, ZNF212, RYBP, ANKRD37, ADAM20, B3GALT1, NTNG2, RCVRN, RBBP6, SOX11, FOXJ2, ZKSCAN3, GNGT1, CDIP1, CYP4F11,
GUCY2F, ZNF407, PCDHGC3, DLX2, UGDH, GCM2, TNP2, FSTL4, CCL7, NTRK1, IL19, GLRA1, FN3K, TGFB3, GRM2, IP6K2, ZNF197, PPP1R13B, TAS2R9, LRRC41, AIFM2, DNMT3A, TSSK1B, DLX4, TAS2R10,
ERN1, SLC6A5, NPBWR2, IL6R, CLK3, PHAF1, SLC22A1, LATS1, FUT1, MTNR1A, DAGLA, CLDN14, IFNAR1, KRTAP9-9, ADAMTS20, ZNF81, PRKACG, KLK14, DMWD, PI4K2A, ZNF80, ADRB1, CNPY3-GNMT, NPAP1, FAAP24,
LINC02210-CRHR1, ZFR2, MUC2, ZNF473, WRNIP1, TTC23, CCL15, PACC1, PRSS50, GPR25, SPRED2, NDEL1, SNX13, POU4F3, CFAP68, OR2J2, FOXD2, ZNF257, MTMR3, LSG1, CNNM2, ZNF214, NFKBIE, TEX12, UGT2B4,
ZBTB33, FRY, SCN11A, RORB, IL33R, PRLR, CNGA1, MLNR, KCNA10, YIPF1, UBQLN3, RTF2, TMEM223, NEUROD4, BMP10, DRD1, H4C7, DNASE1L2, GPATCH3, SHH, ZNF254, BRWD1, USP29, OR10H2, ZNF507,
SEMA7A, PRTN3, ASPHD1, WDR55, PELI1, BAZ2A, TAAR2, SMNDC1, GRIK3, DOT1L, PDE6H, ANGPTL8, PAX7, ZKSCAN4, GLRA3, ARC, DKKL1, SMPD1, ABCB6, KCNV2, TOR1AIP2, OR2J3, ZNF780B, SNIP1, GABRQ,
MASP1, CREBBP, PRH1-TAS2R14, STRN, SLC38A7, XCR1, TOX4, GDAP1, EIF5, CST5, ADCYAP1, CACFD1, SLC5A3, GDI1, MMP13, SERPIND1, LIN37, KCNJ14, TIGD6, ONECUT1, ZNF675, HTR6, TMSB15B, PDE6C, PGK2,
OR2B6, TLL1, PAX4, FASLG, SOX14, OR1D4, PTPN1, ZNF585B, FST, DNAJB1, EYA3, GFM1, CHST5, KRT83, GRID2, RAB43, ZNF227, ALX4, OR10H3, BRS3, TACR2, SPAM1, OCM2, XRCC2, NXF3,
ZNF234, NEU3, ATF7IP, DIPK2B, TOP3A, SMG9, TSBP1, MBTD1, FBF1, MAP3K10, PRDM9, TP73, MAST3, NPFFR1, TRHR, ADAM29, SPSB1, QPCTL, ARL8B, AKR1C4, TACR3, THPO, FOXH1, KMT2D, PIK3C3,
MOCS1, RNF17, ITIH2, IL25, AJAP1, VWA5A, LPA, GLP2R, EDA, GATA2, GSC2, MGAM2, LUZP4, KLHL24, CDY1, PPARGC1B, CCKAR, PLGLB2, PON1, CA5A, NXPH3, KDM6A, IFRD1, BMP15, RDH8,
PIK3R3, LINC02854, INSL5, SLC8A2, MS4A12, CD300C, RAVER2, TBCC, APOL5, ULBP1, PHF20L1, RPAP2, DRD3, DNAJC28, QSER1, S1PR5, FGF18, CELA2B, SEZ6L, EMILIN2, AMBN, MAPK7, CCR8, KRTAP5-3, GPR173,
STIL, HOOK3, SCNN1D, GALNS, ANP32D, RFX3, PPEF1, GATA1, SPANXB1, IFNA2, PACS1, CREB1, LCOR, ATG16L1, EIF5A2, HOXD12, STEEP1, CIBAR1, CDH9, CHRM5, CMKLR2, GPR137, CIAO3, CYP2C8, AZGP1,
CHKA, CARD8, EPB41L5, ZXDA, RAD21L1, RBMY1J, ENPP1, TEX28, NPVF, TERT, BMP4, TREX2, BAAT, ADAMTS9, VPS54, SPATA17, CDKN2AIP, THAP9, PAPOLG, SLC38A2, BRD4, PCDH17, LGALS13, SERTAD3, GP9,
BRME1, TRIM3, EFNB3, TTC17, RFX4, SEC14L4, COL8A2, PTPN7, UCP1, BICRA, KCNH6, RIPK1, G6PC2, HSPH1, RND1, CLEC1B, FGF16, TTLL10, CNGB1, SLC38A4, NSUN7, PPIAL4H, PTGS2, ATP6V1D, MTF2,
CLN8, NCR1, PPME1, TSNAXIP1, TLX3, SYNPO2, ADTRP, MYO3A, KIAA0408, PYGO1, RSRC2, MMP25, GSG1, EGFL6, PLA2G6, INSRR, PRAMEF13, POFUT2, ZNF500, CCDC28A, OTUD7B, KRT36, SAGE1, DAO, SCAF4,
SHOX2, TRPC5, HECA, ZNF556, OR2F2, MCOLN1, SHCBP1L, EGR4, GK2, MAU2, TAOK2, PACSIN1, MSH4, UBXN7, IQSEC2, IGHMBP2, NEUROD2, SLC2A4, AGBL3, SCARF1, ZNF711, MBNL3, EDC3, GNRHR, PNMA3,
CDSN, CACNA1E, ACRV1, FAM90A1, E2F8, LMO1, POU2F3, EMSY, RAD52, VWA7, CYLC2, LOC102725023, MAGEB3, LOC128966586, AGRP, SLC6A9, TMEM59, TREML2, SERPINA7, PSG2, DYRK1A, TRIM46, PKD2L2, TTC22, PPT2,
USP47, MMP3, BCOR, GRK1, VENTX, SPICE1, ZFYVE26, CENPQ, NTN1, PLCH1, GJA9, INHBE, ZNF668, CYP2F1, IFNA5, NEDD4L, IGFBP3, DUSP8, CEP97, CFAP43, DNAJB9, HCN4, LOC124906280, MYCT1, HOXC11,
BPY2B, HOXA3, ZNF224, KNL1, ATXN3L, STMN3, MSI1, ZXDB, OR2C1, ARSA, PCDHA9, CHRNB4, USB1, OGA, ASH1L, AFM, GNAT3, SCN9A, PCDHGB5, PCDHGA11, TRAPPC14, SPO11, PPFIA2, OPN1SW, CTLA4,
CASS4, AP5Z1, TMEM8B, AMBP, ZKSCAN8, TUB, LGALS12, TMEM143, ARHGAP33, WDR62, KDM2A, FASTKD5, CCDC134, VHL, TCP10L, PLEKHH3, HPX, HOXC13, TFIP11, TP53AIP1, MC2R, KIF24, EP300, MAP3K11, OPRD1,
ARHGAP28, GAGE8, TRAPPC6A, HOXB8, GALNT8, GCNT4, PAPOLB, CRISP2, KATNIP, B3GALT4, SYNGR4, IL26, SDC3, IFNA21, NOX3, EXO5, TRPM6, CNKSR3, CYP2C19, IKZF3, ABCB11, CDK11A, SPDEF, OR1E1, HROB,
RMND5A, LHX2, MYL6, HIPK1, C8A, MAPK8, KCNB2, ZBTB44, SOX1, PRDM14, KCNJ10, CALCR, DGKE, AKAP3, F13B, DLGAP4, SLC17A4, AMH, CLCN4, ITFG1, CYP2A7, SIGLEC5, MYO9B, VCPIP1, PDHA2,
OR7A10, TMEM212, KRT32, SLC12A6, KCNE1, H2BC14, ZBTB17, FOS, STX5, NECAB2, OR1E2, MOCS3, KIR3DL1, ZBTB3, ACOXL, IL36R, LFNG, CCDC177, PTPRJ, PLSCR2, ABHD8, GARRE1, ACKR5, LEMD3, MBD1,
TP53BP2, SLC49A3, ZNF362, H2AC11, ADAM2, VGLL1, RSF1, PSG11, MAFG, ADAMTS13, NEMP1, CTAGE1, NUP58, BARX1, BCAM, PCDH8, LDHAL6B, MC5R, SERPINI1, DNAH2, ZNF263, KRT75, SRY, ESS2, GNB3

Decreased expression (1000):
DDIT4, C1QBP, PSMG1, UQCR10, TIMM9, MRPL12, ANXA7, SDHB, TSEN2, C2CD5, CDK4, INPP4B, MYC, EBNA1BP2, NFKBIA, GALE, MSMO1, ENOPH1, STUB1, PGM1, GLOD4, LDHD, PSMB8, SLC35F2, ELOVL6,
MRPL3, ADH5, LDHB, MNAT1, UBE3C, TNIP1, MRPS16, HDAC2, MRPL19, MRPL17, ASCC3, PUS1, MRPS2, INPP1, STOML2, PAFAH1B3, CHMP4B, PUF60, BLVRA, POLE2, TFB1M, XPNPEP1, TUBB6, PSME1, FABP5,
DPH2, MRPS7, HMGCS1, ABCE1, MSN, NIPSNAP2, STK25, DNAJC15, FKBP3, CUEDC2, LYPLA1, CUTC, RUVBL1, TRMT61B, NIT2, NME4, CRTAP, FTSJ1, FXN, PDHB, ACY1, SLIRP, TKT, RPIA, ANXA3,
SLC29A2, FASTKD3, IMPDH2, ACOD1, SESN1, PRPS2, TMEM50A, MRPL15, IARS2, TUBG1, WDR12, TIMM23, MTHFD1, MRPS15, CDK7, SLK, LAMTOR2, SLC41A3, ACOT9, MRPS33, GCSH, GOT2, APEH, GSTP1, MRPS27,
CISD1, SUCLG2, NHP2, GTPBP6, RWDD1, NME1, POLR2I, CHEK2, MPZL1, SIGMAR1, COA3, GALNT11, NMI, PRMT1, SNUPN, DERA, B4GAT1, DMAC2L, PFKP, COASY, COQ3, DLAT, APPL1, MAP3K6, MRPL39,
CNDP2, CTPS1, GTF3A, SLC39A4, CD81, STN1, MRPL58, HARS1, PFAS, DUS1L, COMMD8, FAM216A, POLR3K, RHOT1, SYNE2, PRMT5, PUS7, ICAM3, BLCAP, SAMM50, MRPL16, LGALS3BP, NOP16, TARBP1, RWDD2B,
PPA2, RPP40, RIOX2, COQ4, ARL6IP4, SRMS, HAUS4, RLIG1, METTL1, PEBP1, NOLC1, TRIM6-TRIM34, NIPSNAP1, TFB2M, AIMP2, BCS1L, RSAD1, SUCLA2, ADSL, ENDOG, INTS3, TWF2, ZFAND1, MRPL42, PMS1,
SNRNP25, PLGRKT, DDX54, NUP85, CDC20, TMEM109, SLC25A12, ATP5PO, PCBD1, MAK16, NDUFAF4, SYPL1, ILK, TIMM13, AMDHD2, HNRNPF, CD58, DCTD, SSBP1, INSIG1, ITGAE, GTPBP8, NPR2, ATIC, PAXIP1,
SLC2A6, RHBDF2, GADD45GIP1, RALGDS, NSMCE4A, PCNA, RPS6KA1, ACSF2, PPARG, TXNDC9, ZNHIT3, ACTR1B, KLF2, FPGS, PHF11, TRAPPC12, MECR, TAC4, APOO, MCM3, SH3D19, MRPL23, ITGB1BP1, EDF1, EIPR1,
FKBP5, PTGES, NDUFB2, PSME2, COA4, ATP5MC1, COQ9, FSTL3, RBMX, TSR3, MAPKAPK3, TMEM43, IPO4, CPNE3, HSD17B10, TMEM147, MRPL33, TSKU, NDUFS8, ISOC2, DCTPP1, RABGGTA, BLMH, TRIP13, AARSD1,
SDHD, ARL6IP5, AP5M1, DCPS, THYN1, DECR2, SRRD, GMPPB, CETN2, TTC27, SNX17, ATP5MF, FXYD5, NAE1, APRT, COPZ1, IGFBP7, FDFT1, TRIM32, FGFBP1, TGFBR2, DENR, RUVBL2, LAGE3, BHLHE40,
THAP4, DARS1, BOP1, PARP1, PDHA1, MRPS35, WDR43, CNIH1, GYS1, MTX1, ALDH18A1, OXA1L, AVEN, GPD1L, PRMT3, PSMG2, IARS1, RANGRF, SQOR, MRS2, ATP5F1C, CCT7, FASN, SNX24, ANXA2,
MCM6, COQ2, RPL36AL, IGF2BP2, TSC22D3, ERAP2, HSDL2, SNRPF, PWP1, MVP, PUM3, LBR, P2RX5, U2SURP, CAPNS1, RBBP7, CCDC51, MRTO4, TM7SF3, SEH1L, IFIT5, POP5, HERC6, LYRM4, IFT57,
NSDHL, NDUFA8, EXOSC8, RFX5, TRIM22, ESD, GPN3, EEF1E1, NELFB, TRMT11, SRPRB, ATRAID, CDC123, GSTK1, PDSS1, NEDD8, PLS1, UBE2M, ALG5, UNG, SMYD2, SPINT2, IPO5, LSM2, RMI1,
IMPA2, AFG3L2, GTF2H5, FLOT2, DIMT1, COG2, MAT2A, AKAP11, IBTK, PHB1, KYAT1, RAB4A, GNL3, PPA1, SNRPD2, ZNF185, ATP5F1D, KRR1, ADRB2, MTPAP, NUP37, SLC30A9, PPP1R14B, LAD1, CLNS1A,
THOC7, PMPCA, LPGAT1, MAPK13, HMGN4, CSE1L, TMEM168, TMX1, ELP4, ZNF274, GRHPR, ECHS1, MFF, TMEM126B, UQCRC1, DEXI, PCNP, MTRR, UROS, PSIP1, PAK1IP1, PEX10, RYK, UBAC1, SLC25A32,
MICALL1, S100A4, INTS13, SLC35A3, HOXA5, NFU1, ELAC2, NOL8, HEATR3, NOC3L, EPHB2, IFRD2, ENTR1, SLC25A4, CCT6A, TSPYL1, LRBA, LSM6, GFUS, SERPINB1, TUFM, PRDX4, RRAGA, DNAJC10, ERAL1,
ITGB3BP, PNKP, PAIP1, QARS1, TP53, WDR1, PPP2R3C, METTL18, SOX15, TFDP1, PDCD5, SLC25A11, GRSF1, GATD3, RABEPK, ADI1, GMDS, HDDC2, CFAP298, SKIC3, SH3YL1, NDUFA3, NUP54, ANTKMT, RDH14,
POGK, PMF1-BGLAP, UXS1, NPM3, ALS2CL, PITRM1, KIFBP, NDRG3, ANO10, LSM7, PUDP, SSNA1, NDUFA10, PNO1, FLNB, AGPAT5, KBTBD11, CLOCK, DCK, TMEM106B, ADGRE5, HAUS7, HAX1, NAT10, WDR18,
CCNB1IP1, IGFBP6, PLAT, TMSB4X, TPCN1, TMEM243, ACP6, SLC25A13, NNT, SRPX, HSPB1, PYGL, RTRAF, IFITM2, RAI1, POLR2F, JPT2, TBC1D9B, S100A14, CYCS, HSD17B12, ANAPC1, MRPL9, MYL6B, CRYBG1,
NDUFA7, LY86, TLE1, DOLK, LRIG3, UFSP2, NIP7, GRPEL1, EIF4E, AKR1B10, RPP38, ERLIN1, PRPF4, DYNLT3, TUBGCP4, MRPL4, YARS1, CAVIN2, OXSM, HEATR1, ATP5PD, TMEM267, FERMT1, ZNF593, ATP5IF1,
URM1, MDH1, POLA1, DTYMK, LRIG1, EIF2B3, MST1R, PCCB, DMAC2, GGNBP2, NUP93, TRH, PA2G4, UQCRC2, RBBP4, APEX1, TBC1D2, NDUFAF3, UTP20, TNFAIP8, PORCN, GALNT12, SELENOW, PLAC8, NUBP2,
PITX1, SNRPE, GNPAT, DDX50, WDR6, CIB1, P2RY2, DNAJC9, TRIP10, SH3TC1, SULT2B1, FARS2, GART, NUP133, WDR77, CSGALNACT1, MEMO1, HMGCR, MAT2B, XPO1, TBCA, MLST8, PPP1R7, NDUFS1, GEMIN4,
RAN, ANAPC5, GET3, RPL36, BECN1, BST2, TRAPPC3, OXLD1, VDAC3, ABCF3, GRWD1, POLDIP2, GTF2A2, AK2, MTG1, ECHDC1, FBL, NME2, CCDC91, NLRP2B, RUSC1, IMP4, XPC, SYNCRIP, SLC7A5,
RFC4, PEX3, ST6GALNAC2, PSMD8, GPN1, EPS8L2, SELENOT, LETMD1, SET, F3, HMOX2, COX5A, MAD2L1, FBXL5, COX17, PIK3R1, EXOC2, WASHC4, LAMA2, RNPS1, HACL2, UBA7, TSPAN14, UTP18, SPAG7,
PES1, ACTA2, RFC2, PTER, AHCY, NOP14, TDP1, ANAPC15, VWA8, ETFB, HDAC4, PGAM4, PYROXD1, DHRS11, SKIC2, CSTPP1, CDCA4, PSME3, SIX1, SERPINB6, DDX1, MED24, NUP205, UCHL5, MRPL48,
TTC19, RNF220, TCTN1, EIF3B, UCKL1, THG1L, COX6B1, PCYT2, DVL1, CYREN, CCNG1, ARHGDIB, SINHCAF, BCR, NARS2, ARL10, GSTM5, MAP3K5, SCRIB, ATP5PF, SPCS1, EPRS1, TRIM16, S100A11, LSM4,
TIPIN, LDLR, STAT6, URGCP, ATP5MC3, PIGP, ARHGAP10, EIF3I, SEMA4D, PCDHB11, ASAH1, PDSS2, TOM1L1, CRYL1, RNPEP, GDE1, CCNC, MRPL34, HNRNPDL, DKC1, AARS1, MPC1, ZFYVE21, CDC45, NACC2,
RHOA, MCUR1, DES, PSMB3, AATF, MGLL, BMAL2, NDUFS7, POLR3D, COQ8A, SDR39U1, EHD4, CENPX, AKR7A2, CIAO2B, NPY, RFK, GTF2E2, PITPNB, ARPC1B, RNF14, PFKM, LBHD1, SPPL2A, TIMM8B,
STX10, DSG3, IDH3A, EIF2AK2, SPATA20, TOP2B, OGDHL, FDX1, ANAPC10, SNX5, LCMT2, SLC25A46, DPM2, ZBTB24, BTN3A2, LIPT1, JPT1, GYG1, UBA3, PIP5K1B, TRIM44, LOC124905557, RITA1, MBIP, WDR74,
SCMH1, HEMK2, CAV2, COX5B, YIF1A, NAA10, UBE2N, ZMYND11, MAGED1, HACD2, RMDN1, NDUFS4, MRPS17, IFT52, GIN1, MTCH2, CYP51A1, TUBGCP2, SLC22A5, LARS1, CHPT1, SRSF3, ACSL3, DAZAP1, EIF4B,
CDK18, COX11, C1GALT1, NLE1, KRT81, CRYZ, MAPK9, ELAVL1, NUDT15, RAPGEFL1, PAQR4, MZT2A, PIP4K2B, DIRAS3, SMARCD2, PDCD6, HACD1, BRD3, ABHD14A, COMMD10, PLCB3, LRPAP1, UQCRQ, PFDN2, IPO7,
IGBP1, NT5C, TSPYL5, NTHL1, ORMDL2, SSH3, CARM1, SACS, MYCBP2, GALNT1, SLC37A1, LAS1L, CLINT1, TPM3, BUD23, CS, CH25H, RRP1B, EXOSC5, SSR3, TPGS2, ADSS2, WASF3, GALNT15, SETD3,
NR2F2, NFKB1, ITPA, AGMAT, GPX3, POLA2, RPL35, TJP2, UCK2, MKRN2, HEBP1, ERH, SNRPA, AKR1B1, EHBP1, BOLA2B, RDH11, CENPS-CORT, PPP1R8, TDRD7, COX7C, PPP4R1, FBXL2, COCH, MGST2,
CRLF3, HYAL2, GCDH, SLC9B2, ATP5F1A, RTCB, RBKS, ERP29, DNAAF5, SEC23A, ALDH9A1, RETSAT, CEBPZ, IFITM3, NDUFB11, FKTN, COPS6, TCTN3, SRP72, ACTR10, PRKCH, BRD3OS, MYCBP, TARS1, PEX11B,
GIPC1, ADD3, DCPH1, IDI1, IL33, MCRS1, SMYD5, FAM114A2, SLC37A4, RPRD1A, DENND10, RXYLT1, SEC61A1, SPIN2B, CCNI, ICAM2, TMED3, SMARCAL1, BATF3, EXOSC4, TRIAP1, ECPAS, TPD52L1, CSTA, PRKDC,
MRPL46, GGCT, WDR3, NR3C1, STOM, AP2B1, HDHD5, RPL26L1, TMEM185B, R3HDM2, CAAP1, SOAT2, PIK3R4, PPP1CA, PSMA3, HIGD1A, GOLPH3, COL17A1, RAD23B, HOXA10, S100A3, SPTLC1, SERBP1, PPIE, NPC2,
NDUFS6, FRG1, TOMM6, RFC3, FN3KRP, HDAC1, TNFRSF10B, GAR1, AIMP1, PSMD5, LAMC1, MLEC, VRK1, INTS12, SELL, IFT81, SNRPG, CTNNAL1, ZNF22, LRPPRC, VTA1, MED4, NDUFV1, PRNP, FAM3C,
DHCR7, HSPBP1, ABCB7, DAG1, BSPRY, APIP, GCA, RARRES1, ANP32E, SLC19A2, NDUFC1, TSPAN31, NDUFB1, ATG5, COG7, DDX10, CLPP, ACLY, RIOX1, PTPN2, DBNDD2, DYRK4, ALDH3B1, ELP3, METRN,
GNG10, DHRS4, NCAPD3, IL18, UBE2NL, RBM23, ATP5MJ, S100A2, USP14, DNAJC24, RNF103-CHMP3, DEK, PRKAG1, UBE2E1, COX10, COX7B, FIBP, TIMCC, EMID1, GNB5, CBR1, DHRS7, KARS1, MZT2B, NUCKS1

Gene list: CRCGN017_MCF10A.TP53.M_24H:L22
sulforaphane 97.85 um perturbation at 24 h in MCF10A.TP53.M (Carcinogenome)
